# Increased drug resistance in A-375, Vemurafenib 2 µM

Organism: Homo sapiens
Source: BioGRID ORCS
Library: GECKO (CRISPRn, knockout, Cas9)
Format: Pool, positive selection
Genes scored: 884
Analysis: STARS
Hit criterion: Score.2 (FDR) < 0.1
Study: Doench JG (2016), PMID 26780180

With the GECKOv1 library screened in the lentiGuide vector, 27 genes showed vemurafenib resistance (A-375 cells; STARS analysis at FDR < 10%).

Hits (27):
- MED12 (mediator complex subunit 12): STARS Score 15.9
- NF2 (NF2, moesin-ezrin-radixin like (MERLIN) tumor suppressor): STARS Score 13.9
- PDCD10 (programmed cell death 10): STARS Score 10.1
- TADA1 (transcriptional adaptor 1): STARS Score 9.93
- CUL3 (cullin 3): STARS Score 9.3
- TADA2B (transcriptional adaptor 2B): STARS Score 9.04
- TAOK1 (TAO kinase 1): STARS Score 8.94
- CCNC (cyclin C): STARS Score 8.45
- NF1 (neurofibromin 1): STARS Score 8.42
- SGF29 (SAGA complex associated factor 29): STARS Score 7.5
- TP53 (tumor protein p53): STARS Score 7.46
- RNF7 (ring finger protein 7): STARS Score 6.59
- TAF5L (TATA-box binding protein associated factor 5 like): STARS Score 6.42
- TAF6L (TATA-box binding protein associated factor 6 like): STARS Score 5.62
- SUPT20H (SPT20 homolog, SAGA complex component): STARS Score 5.28
- CDK8 (cyclin dependent kinase 8): STARS Score 5.26
- ZBTB7B (zinc finger and BTB domain containing 7B): STARS Score 5.25
- SUFU (SUFU negative regulator of hedgehog signaling): STARS Score 4.95
- BBX (BBX high mobility group box domain containing): STARS Score 4.87
- ZBTB4 (zinc finger and BTB domain containing 4): STARS Score 4.85
- UBE2E1 (ubiquitin conjugating enzyme E2 E1): STARS Score 4.67
- GGTLC1 (gamma-glutamyltransferase light chain 1): STARS Score 4.66
- MED19 (mediator complex subunit 19): STARS Score 4.54
- TFAP2C (transcription factor AP-2 gamma): STARS Score 4.39
- AHR (aryl hydrocarbon receptor): STARS Score 4.31
- SMARCB1 (SWI/SNF related BAF chromatin remodeling complex subunit B1): STARS Score 4.23
- MRGPRG (MAS related GPR family member G): STARS Score 4.2

Cells: A-375 (Melanoma Cell Line)
Setup: Drug Exposure, 14 Days, Vemurafenib 2 µM
Phenotype: response to chemicals
